# cephaeline-5247

Organism: Homo sapiens
Source: Harmonizome dataset CMAP Signatures of Differentially Expressed Genes for Small Molecules
Set type: small molecule perturbation
Association: gene-small molecule associations by differential expression of gene following small molecule perturbation
Measurement: gene expression by microarray

Increased expression (98):
- CCNL1 (cyclin L1)
- EGR1 (early growth response 1)
- BHLHE41 (basic helix-loop-helix family member e41)
- H3C2 (H3 clustered histone 2)
- DDIT3 (DNA damage inducible transcript 3)
- ID4 (inhibitor of DNA binding 4)
- ZNF16 (zinc finger protein 16)
- H2BC15 (H2B clustered histone 15)
- PER1 (period circadian regulator 1)
- RASSF1 (Ras association domain family member 1)
- ZNF606 (zinc finger protein 606)
- NFKBIE (NFKB inhibitor epsilon)
- MTERF4 (mitochondrial transcription termination factor 4)
- HES1 (hes family bHLH transcription factor 1)
- H2AC14 (H2A clustered histone 14)
- NEDD9 (neural precursor cell expressed, developmentally down-regulated 9)
- ZNF750 (zinc finger protein 750)
- DUSP1 (dual specificity phosphatase 1)
- C3 (complement C3)
- IER2 (immediate early response 2)
- SLC9A8 (solute carrier family 9 member A8)
- TXNIP (thioredoxin interacting protein)
- SLC16A6 (solute carrier family 16 member 6)
- H3C7 (H3 clustered histone 7)
- SIRT4 (sirtuin 4)
- ICAM1 (intercellular adhesion molecule 1)
- ZNF408 (zinc finger protein 408)
- IKBKE (inhibitor of nuclear factor kappa B kinase subunit epsilon)
- GADD45G (growth arrest and DNA damage inducible gamma)
- HIVEP2 (HIVEP zinc finger 2)
- TNFAIP3 (TNF alpha induced protein 3)
- ADM (adrenomedullin)
- NR4A3 (nuclear receptor subfamily 4 group A member 3)
- ZNF350 (zinc finger protein 350)
- TNF (tumor necrosis factor)
- CYP1A1 (cytochrome P450 family 1 subfamily A member 1)
- ITGAM (integrin subunit alpha M)
- CYP1B1 (cytochrome P450 family 1 subfamily B member 1)
- H2AJ (H2A.J histone)
- EGR2 (early growth response 2)
- H4C3 (H4 clustered histone 3)
- EPHA2 (EPH receptor A2)
- ZNF79 (zinc finger protein 79)
- SOX9 (SRY-box transcription factor 9)
- ZNF682 (zinc finger protein 682)
- IRF1 (interferon regulatory factor 1)
- BHLHE40 (basic helix-loop-helix family member e40)
- RELB (RELB proto-oncogene, NF-kB subunit)
- NFKB2 (nuclear factor kappa B subunit 2)
- ID1 (inhibitor of DNA binding 1)
- BIRC3 (baculoviral IAP repeat containing 3)
- HOXC13 (homeobox C13)
- JUNB (JunB proto-oncogene, AP-1 transcription factor subunit)
- KLF10 (KLF transcription factor 10)
- ATF3 (activating transcription factor 3)
- CCN2 (cellular communication network factor 2)
- MAFF (MAF bZIP transcription factor F)
- ID2 (inhibitor of DNA binding 2)
- DPY19L2P2 (DPY19L2 pseudogene 2)
- H1-2 (H1.2 linker histone, cluster member)
- PLA2G4C (phospholipase A2 group IVC)
- ID3 (inhibitor of DNA binding 3)
- SLC2A6 (solute carrier family 2 member 6)
- H1-3 (H1.3 linker histone, cluster member)
- CDKN2AIP (CDKN2A interacting protein)
- GADD45B (growth arrest and DNA damage inducible beta)
- EFNA1 (ephrin A1)
- TAP1 (transporter 1, ATP binding cassette subfamily B member)
- PSPC1 (paraspeckle component 1)
- SPRY4 (sprouty RTK signaling antagonist 4)
- LRP5L (LDL receptor related protein 5 like (pseudogene))
- CCL2 (C-C motif chemokine ligand 2)
- BCL3 (BCL3 transcription coactivator)
- ZMYM5 (zinc finger MYM-type containing 5)
- PPP1R15A (protein phosphatase 1 regulatory subunit 15A)
- IL6 (interleukin 6)
- KLF6 (KLF transcription factor 6)
- ELF3 (E74 like ETS transcription factor 3)
- H4C8 (H4 clustered histone 8)
- CD83 (CD83 molecule)
- DHRS2 (dehydrogenase/reductase 2)
- LTB (lymphotoxin beta)
- RND1 (Rho family GTPase 1)
- OPTN (optineurin)
- CSF1 (colony stimulating factor 1)
- DLX2 (distal-less homeobox 2)
- FOS (Fos proto-oncogene, AP-1 transcription factor subunit)
- JUN (Jun proto-oncogene, AP-1 transcription factor subunit)
- SRCAP (Snf2 related CREBBP activator protein)
- NFKBIA (NFKB inhibitor alpha)
- CYP26A1 (cytochrome P450 family 26 subfamily A member 1)
- FRMD4B (FERM domain containing 4B)
- ZNF764 (zinc finger protein 764)
- NKX3-1 (NK3 homeobox 1)
- DUSP6 (dual specificity phosphatase 6)
- KMO (kynurenine 3-monooxygenase)
- SOCS2 (suppressor of cytokine signaling 2)
- H2BC17 (H2B clustered histone 17)

Decreased expression (97):
- HHEX (hematopoietically expressed homeobox)
- UBL3 (ubiquitin like 3)
- ABCD3 (ATP binding cassette subfamily D member 3)
- TDRD1 (tudor domain containing 1)
- SLC38A2 (solute carrier family 38 member 2)
- SLC9A2 (solute carrier family 9 member A2)
- FAM20B (FAM20B glycosaminoglycan xylosylkinase)
- ABLIM3 (actin binding LIM protein family member 3)
- DIP2C (DIP2 acetate--CoA ligase C (putative))
- ZDHHC14 (zDHHC palmitoyltransferase 14)
- GET1 (guided entry of tail-anchored proteins factor 1)
- STAM (signal transducing adaptor molecule)
- MAT2A (methionine adenosyltransferase 2A)
- HSPA8 (heat shock protein family A (Hsp70) member 8)
- CDC50A (cell division cycle 50 P4-ATPase accessory subunit A)
- DKK1 (dickkopf Wnt signaling pathway inhibitor 1)
- CD302 (CD302 molecule)
- HSPA2 (heat shock protein family A (Hsp70) member 2)
- ZMAT3 (zinc finger matrin-type 3)
- GAN (gigaxonin)
- ERCC6L (ERCC excision repair 6 like DNA helicase)
- SND1-IT1 (SND1 intronic transcript 1)
- SNHG3 (small nucleolar RNA host gene 3)
- LOC100272216
- CCNG1 (cyclin G1)
- CHML (CHM like Rab escort protein)
- ASAP1-IT1 (ASAP1 intronic transcript 1)
- EGLN3 (egl-9 family hypoxia inducible factor 3)
- SKP2 (S-phase kinase associated protein 2)
- SNX6 (sorting nexin 6)
- CHRNA5 (cholinergic receptor nicotinic alpha 5 subunit)
- GNAZ (G protein subunit alpha z)
- MUC3A (mucin 3A, cell surface associated)
- SLC38A1 (solute carrier family 38 member 1)
- SLC5A3 (solute carrier family 5 member 3)
- DKFZP586I1420 (uncharacterized protein DKFZp586I1420)
- UNKL (unk like zinc finger)
- FAM3C (FAM3 metabolism regulating signaling molecule C)
- REEP1 (receptor accessory protein 1)
- LINC00115 (long independently transcribed non-coding RNA 115)
- HNRNPA3P1 (heterogeneous nuclear ribonucleoprotein A3 pseudogene 1)
- RAB3IL1 (RAB3A interacting protein like 1)
- SCD (stearoyl-CoA desaturase)
- SNORA21 (small nucleolar RNA, H/ACA box 21)
- PMP22 (peripheral myelin protein 22)
- NPTX1 (neuronal pentraxin 1)
- DNAJA1 (DnaJ heat shock protein family (Hsp40) member A1)
- RUFY2 (RUN and FYVE domain containing 2)
- TFDP1 (transcription factor Dp-1)
- CEP295 (centrosomal protein 295)
- INSIG1 (insulin induced gene 1)
- PRKX (protein kinase cAMP-dependent X-linked catalytic subunit)
- SMIM14 (small integral membrane protein 14)
- ACTL8 (actin like 8)
- MXD3 (MAX dimerization protein 3)
- LBR (lamin B receptor)
- CELSR2 (cadherin EGF LAG seven-pass G-type receptor 2)
- BNIP3L (BCL2 interacting protein 3 like)
- HMGB3 (high mobility group box 3)
- FAM114A1 (family with sequence similarity 114 member A1)
- RNF38 (ring finger protein 38)
- GUSBP3 (GUSB pseudogene 3)
- MEGF9 (multiple EGF like domains 9)
- ATP8B2 (ATPase phospholipid transporting 8B2)
- RALGPS2 (Ral GEF with PH domain and SH3 binding motif 2)
- NOL12 (nucleolar protein 12)
- AGPAT5 (1-acylglycerol-3-phosphate O-acyltransferase 5)
- PTGER2 (prostaglandin E receptor 2)
- YY2 (YY2 transcription factor)
- HMGB3P1 (high mobility group box 3 pseudogene 1)
- PCDHA6 (protocadherin alpha 6)
- ARB2A (ARB2 cotranscriptional regulator A)
- MTCL2 (microtubule crosslinking factor 2)
- SACS (sacsin molecular chaperone)
- NRCAM (neuronal cell adhesion molecule)
- AMIGO2 (adhesion molecule with Ig like domain 2)
- PDZD8 (PDZ domain containing 8)
- ERMP1 (endoplasmic reticulum metallopeptidase 1)
- TNFRSF11A (TNF receptor superfamily member 11a)
- PKIA (cAMP-dependent protein kinase inhibitor alpha)
- ADGRA3 (adhesion G protein-coupled receptor A3)
- LINC00597 (long independently transcribed non-coding RNA 597)
- CCZ1B (CCZ1B vacuolar protein trafficking and biogenesis associated)
- SERINC5 (serine incorporator 5)
- CRYZ (crystallin zeta)
- CCNE1 (cyclin E1)
- NPFFR1 (neuropeptide FF receptor 1)
- SRPX (sushi repeat containing protein X-linked)
- MCM3AP-AS1 (MCM3AP antisense RNA 1)
- CCNE2 (cyclin E2)
- GPR27 (G protein-coupled receptor 27)
- ENDOD1 (endonuclease domain containing 1)
- ARHGDIG (Rho GDP dissociation inhibitor gamma)
- DCAF13 (DDB1 and CUL4 associated factor 13)
- S100A7 (S100 calcium binding protein A7)
- TAOK1 (TAO kinase 1)
- NETO2 (neuropilin and tolloid like 2)
